# trimethobenzamide-4100

Organism: Homo sapiens
Source: Harmonizome dataset CMAP Signatures of Differentially Expressed Genes for Small Molecules
Set type: small molecule perturbation
Association: gene-small molecule associations by differential expression of gene following small molecule perturbation
Measurement: gene expression by microarray

Increased expression (100):
- ADAM20 (ADAM metallopeptidase domain 20)
- ADAM22 (ADAM metallopeptidase domain 22)
- AGTR1 (angiotensin II receptor type 1)
- AIF1 (allograft inflammatory factor 1)
- AKAP5 (A-kinase anchoring protein 5)
- ALDH3B2 (aldehyde dehydrogenase 3 family member B2)
- ANK2 (ankyrin 2)
- ANKLE2 (ankyrin repeat and LEM domain containing 2)
- APC (APC regulator of Wnt signaling pathway)
- APP (amyloid beta precursor protein)
- ARAP1 (ArfGAP with RhoGAP domain, ankyrin repeat and PH domain 1)
- ASPSCR1 (ASPSCR1 tether for SLC2A4, UBX domain containing)
- ATAD5 (ATPase family AAA domain containing 5)
- B9D2 (B9 domain containing 2)
- BCHE (butyrylcholinesterase)
- C2CD2L (C2CD2 like)
- CALD1 (caldesmon 1)
- CAMK2B (calcium/calmodulin dependent protein kinase II beta)
- CAVIN1 (caveolae associated protein 1)
- CD101 (CD101 molecule)
- CEBPA (CCAAT enhancer binding protein alpha)
- CFAP70 (cilia and flagella associated protein 70)
- CHODL (chondrolectin)
- CLBA1 (clathrin binding box of aftiphilin containing 1)
- CNTN5 (contactin 5)
- DHRS2 (dehydrogenase/reductase 2)
- DNMT3A (DNA methyltransferase 3 alpha)
- DSCAM (DS cell adhesion molecule)
- DTNA (dystrobrevin alpha)
- EDIL3 (EGF like and discoidin domains 3)
- ESRRG (estrogen related receptor gamma)
- FCGR2C (Fc gamma receptor IIc (gene/pseudogene))
- FOXN2 (forkhead box N2)
- FRMD4A (FERM domain containing 4A)
- FRMD4B (FERM domain containing 4B)
- G3BP1 (G3BP stress granule assembly factor 1)
- GABRB2 (gamma-aminobutyric acid type A receptor subunit beta2)
- GCNT1 (glucosaminyl (N-acetyl) transferase 1)
- GCNT3 (glucosaminyl (N-acetyl) transferase 3, mucin type)
- GJA8 (gap junction protein alpha 8)
- GPD2 (glycerol-3-phosphate dehydrogenase 2)
- GPLD1 (glycosylphosphatidylinositol specific phospholipase D1)
- GSTM5 (glutathione S-transferase mu 5)
- GTF2I (general transcription factor IIi)
- HEXA (hexosaminidase subunit alpha)
- ICOSLG (inducible T cell costimulator ligand)
- IGL (immunoglobulin lambda locus)
- INPP4A (inositol polyphosphate-4-phosphatase type I A)
- KITLG (KIT ligand)
- KLHL18 (kelch like family member 18)
- KRT4 (keratin 4)
- LOC100294391
- LYRM9 (LYR motif containing 9)
- MIOS (meiosis regulator for oocyte development)
- MME (membrane metalloendopeptidase)
- MMP3 (matrix metallopeptidase 3)
- MVD (mevalonate diphosphate decarboxylase)
- NEU3 (neuraminidase 3)
- NEURL1 (neuralized E3 ubiquitin protein ligase 1)
- NPM3 (nucleophosmin/nucleoplasmin 3)
- NTNG1 (netrin G1)
- OAZ3 (ornithine decarboxylase antizyme 3)
- PAPPA2 (pappalysin 2)
- PDGFB (platelet derived growth factor subunit B)
- PHF7 (PHD finger protein 7)
- PLA2G3 (phospholipase A2 group III)
- PLCD1 (phospholipase C delta 1)
- PLK4 (polo like kinase 4)
- PPARD (peroxisome proliferator activated receptor delta)
- PRKCQ (protein kinase C theta)
- PURA (purine rich element binding protein A)
- PYGO1 (pygopus family PHD finger 1)
- R3HCC1L (R3H domain and coiled-coil containing 1 like)
- RAB33A (RAB33A, member RAS oncogene family)
- RAB3A (RAB3A, member RAS oncogene family)
- RBMS3 (RNA binding motif single stranded interacting protein 3)
- RHEB (Ras homolog, mTORC1 binding)
- RMND5A (required for meiotic nuclear division 5 homolog A)
- RNF32 (ring finger protein 32)
- RNF6 (ring finger protein 6)
- RNGTT (RNA guanylyltransferase and 5'-phosphatase)
- RRP12 (ribosomal RNA processing 12 homolog)
- SARM1 (sterile alpha and TIR motif containing 1)
- SKP2 (S-phase kinase associated protein 2)
- SLC12A4 (solute carrier family 12 member 4)
- SLC19A3 (solute carrier family 19 member 3)
- SLCO1C1 (solute carrier organic anion transporter family member 1C1)
- SORT1 (sortilin 1)
- SOS2 (SOS Ras/Rho guanine nucleotide exchange factor 2)
- SP1 (Sp1 transcription factor)
- SS18 (SS18 subunit of BAF chromatin remodeling complex)
- SUGP1 (SURP and G-patch domain containing 1)
- SYT2 (synaptotagmin 2)
- TGM2 (transglutaminase 2)
- TOP3B (DNA topoisomerase III beta)
- UBE2I (ubiquitin conjugating enzyme E2 I)
- WDR55 (WD repeat domain 55)
- ZNF287 (zinc finger protein 287)
- ZNF480 (zinc finger protein 480)
- ZNF484 (zinc finger protein 484)

Decreased expression (97):
- ACBD4 (acyl-CoA binding domain containing 4)
- ANP32A-IT1 (ANP32A intronic transcript 1)
- ARHGEF10L (Rho guanine nucleotide exchange factor 10 like)
- ARHGEF38 (Rho guanine nucleotide exchange factor 38)
- ASH1L (ASH1 like histone lysine methyltransferase)
- ASTN1 (astrotactin 1)
- ATP1A3 (ATPase Na+/K+ transporting subunit alpha 3)
- BICC1 (BicC family RNA binding protein 1)
- BMP10 (bone morphogenetic protein 10)
- C1orf21 (chromosome 1 open reading frame 21)
- CAPN15 (calpain 15)
- CDHR2 (cadherin related family member 2)
- CGA (glycoprotein hormones, alpha polypeptide)
- CLDN17 (claudin 17)
- CLIC3 (CLIC family member 3)
- CNNM4 (cyclin and CBS domain divalent metal cation transport mediator 4)
- DAGLA (diacylglycerol lipase alpha)
- DIP2A (DIP2 acetate--CoA ligase A)
- DNAH7 (dynein axonemal heavy chain 7)
- DSPP (dentin sialophosphoprotein)
- ELMO3 (engulfment and cell motility 3)
- ELP6 (elongator acetyltransferase complex subunit 6)
- EPN1 (epsin 1)
- EXD3 (exonuclease 3'-5' domain containing 3)
- EYA3 (EYA transcriptional coactivator and phosphatase 3)
- FBXO31 (F-box protein 31)
- FKBP5 (FKBP prolyl isomerase 5)
- FRMPD1 (FERM and PDZ domain containing 1)
- GPR85 (G protein-coupled receptor 85)
- GRM4 (glutamate metabotropic receptor 4)
- GUSBP3 (GUSB pseudogene 3)
- HSPB6 (heat shock protein family B (small) member 6)
- HTR1D (5-hydroxytryptamine receptor 1D)
- IL36RN (interleukin 36 receptor antagonist)
- KANSL1L (KAT8 regulatory NSL complex subunit 1 like)
- KCNN4 (potassium calcium-activated channel subfamily N member 4)
- KCNS1 (potassium voltage-gated channel modifier subfamily S member 1)
- KLF1 (KLF transcription factor 1)
- KLF3 (KLF transcription factor 3)
- KLHL25 (kelch like family member 25)
- KRT31 (keratin 31)
- LINC00260 (long independently transcribed non-coding RNA 260)
- LINC00597 (long independently transcribed non-coding RNA 597)
- LOC157562
- LRRC2 (leucine rich repeat containing 2)
- LRRC37A3 (leucine rich repeat containing 37 member A3)
- MGP (matrix Gla protein)
- MILR1 (mast cell immunoglobulin like receptor 1)
- MLYCD (malonyl-CoA decarboxylase)
- MRAS (muscle RAS oncogene homolog)
- MRPL41 (mitochondrial ribosomal protein L41)
- MTA2 (metastasis associated 1 family member 2)
- MTSS2 (MTSS I-BAR domain containing 2)
- NOL12 (nucleolar protein 12)
- NT5M (5',3'-nucleotidase, mitochondrial)
- NXPH4 (neurexophilin 4)
- P2RY1 (purinergic receptor P2Y1)
- PADI1 (peptidyl arginine deiminase 1)
- PBOV1 (prostate and breast cancer overexpressed 1)
- PDE6C (phosphodiesterase 6C)
- PLEKHB1 (pleckstrin homology domain containing B1)
- PRSS22 (serine protease 22)
- PTGS2 (prostaglandin-endoperoxide synthase 2)
- PTPN7 (protein tyrosine phosphatase non-receptor type 7)
- PXMP4 (peroxisomal membrane protein 4)
- RARRES2 (retinoic acid receptor responder 2)
- RBFOX1 (RNA binding fox-1 homolog 1)
- REM1 (RRAD and GEM like GTPase 1)
- RPL10L (ribosomal protein L10 like)
- SCGB2A1 (secretoglobin family 2A member 1)
- SELL (selectin L)
- SLC16A6 (solute carrier family 16 member 6)
- SLC4A3 (solute carrier family 4 member 3)
- SLITRK5 (SLIT and NTRK like family member 5)
- SLN (sarcolipin)
- SMPD2 (sphingomyelin phosphodiesterase 2)
- SOD3 (superoxide dismutase 3)
- SPTLC3 (serine palmitoyltransferase long chain base subunit 3)
- STMN4 (stathmin 4)
- TASL (TLR adaptor interacting with endolysosomal SLC15A4)
- TBC1D22B (TBC1 domain family member 22B)
- TBC1D8B (TBC1 domain family member 8B)
- TBKBP1 (TBK1 binding protein 1)
- THRB (thyroid hormone receptor beta)
- THSD4 (thrombospondin type 1 domain containing 4)
- TPCN1 (two pore segment channel 1)
- TRMT44 (tRNA methyltransferase 44 homolog)
- TUBA3C (tubulin alpha 3c)
- UNC93B1 (unc-93B1 regulator of TLR signaling)
- URM1 (ubiquitin related modifier 1)
- VEZT (vezatin, adherens junctions transmembrane protein)
- VNN1 (vanin 1)
- VWA1 (von Willebrand factor A domain containing 1)
- WDR62 (WD repeat domain 62)
- ZIC3 (Zic family zinc finger 3)
- ZNF428 (zinc finger protein 428)
- ZXDB (zinc finger X-linked duplicated B)
